# CPC006 MDST8 6H-pifithrin- ?-10.0

Organism: Homo sapiens
Source: Enrichr library LINCS L1000 Chem Pert
Set type: genes differentially expressed after treatment with a drug or compound
Resource: https://clue.io/

Up-regulated or higher (67):
- ACLY (ATP citrate lyase)
- ADRA1A (adrenoceptor alpha 1A)
- AGRN (agrin)
- ALDOB (aldolase, fructose-bisphosphate B)
- AMZ2 (archaelysin family metallopeptidase 2)
- ANAPC13 (anaphase promoting complex subunit 13)
- ANGEL2 (angel homolog 2)
- ATF7IP (activating transcription factor 7 interacting protein)
- ATP6V0C (ATPase H+ transporting V0 subunit c)
- BIN3-IT1 (BIN3 intronic transcript 1)
- C5 (complement C5)
- CAPRIN1 (cell cycle associated protein 1)
- CCDC91 (coiled-coil domain containing 91)
- CDC14A (cell division cycle 14A)
- CHRNA5 (cholinergic receptor nicotinic alpha 5 subunit)
- CNPY3 (canopy FGF signaling regulator 3)
- COCH (cochlin)
- CORO1A (coronin 1A)
- CPNE6 (copine 6)
- CPOX (coproporphyrinogen oxidase)
- CREBL2 (cAMP responsive element binding protein like 2)
- CTNS (cystinosin, lysosomal cystine transporter)
- DDX19A (DEAD-box helicase 19A)
- DDX4 (DEAD-box helicase 4)
- DKC1 (dyskerin pseudouridine synthase 1)
- DMAC2 (distal membrane arm assembly component 2)
- DNAJC6 (DnaJ heat shock protein family (Hsp40) member C6)
- DNPH1 (2'-deoxynucleoside 5'-phosphate N-hydrolase 1)
- DNTTIP2 (deoxynucleotidyltransferase terminal interacting protein 2)
- DPY19L2P2 (DPY19L2 pseudogene 2)
- DTL (denticleless E3 ubiquitin protein ligase adapter)
- ERC2-IT1 (ERC2 intronic transcript 1)
- EXOSC4 (exosome component 4)
- FZD1 (frizzled class receptor 1)
- GAP43 (growth associated protein 43)
- GDI2 (GDP dissociation inhibitor 2)
- HSPH1 (heat shock protein family H (Hsp110) member 1)
- HUS1 (HUS1 checkpoint clamp component)
- IGHM (immunoglobulin heavy constant mu)
- IL13RA1 (interleukin 13 receptor subunit alpha 1)
- IL27RA (interleukin 27 receptor subunit alpha)
- IMPDH1 (inosine monophosphate dehydrogenase 1)
- INVS (inversin)
- KDM4C (lysine demethylase 4C)
- MELK (maternal embryonic leucine zipper kinase)
- MYDGF (myeloid derived growth factor)
- NAV2 (neuron navigator 2)
- NR0B1 (nuclear receptor subfamily 0 group B member 1)
- NR0B2 (nuclear receptor subfamily 0 group B member 2)
- PDE6G (phosphodiesterase 6G)
- PDK3 (pyruvate dehydrogenase kinase 3)
- PHGDH (phosphoglycerate dehydrogenase)
- PHKA1 (phosphorylase kinase regulatory subunit alpha 1)
- POU3F2 (POU class 3 homeobox 2)
- PTGDR (prostaglandin D2 receptor)
- PTK2B (protein tyrosine kinase 2 beta)
- RFX1 (regulatory factor X1)
- RNF34 (ring finger protein 34)
- SLC25A4 (solute carrier family 25 member 4)
- SMARCA4 (SWI/SNF related BAF chromatin remodeling complex subunit ATPase 4)
- STX1A (syntaxin 1A)
- SYNGR3 (synaptogyrin 3)
- TCP10L3 (t-complex 10 like 3 (pseudogene))
- USP1 (ubiquitin specific peptidase 1)
- ZNF783 (zinc finger protein 783)
- ZNHIT2 (zinc finger HIT-type containing 2)
- ZNHIT6 (zinc finger HIT-type containing 6)

Down-regulated or lower (70):
INF2, MYH10, XBP1, KCNN4, ATG5, ASIC2, DOCK9, CALHM2, ADSL, C1QA, ARIH2, CLPP, KCND3, HIP1R, PPIL2, FAM149B1, CCL18, CEACAM5, HNRNPH3, RASA1, EZH2, ZNF821, DHRS12, CD164, KLHDC8A,
AP1S2, ITGA8, NFIB, PIN1P1, ARTN, ATF1, LBP, DHX29, PIK3C2B, TMEM230, PIK3R3, COPZ1, PPP1R17, ST3GAL6, PGM5, ITGB3, SRCAP, DNAH17, FBXO21, ASPH, CYP3A43, TBC1D31, COL4A3, KCNK7, AKR1C1,
KCTD14, ALMS1, GYG2, ZNF83, CERS4, IREB2, ELAVL4, FGF14, CLCNKB, ALOX5AP, C14orf93, LDB3, BMP7, C1QB, HTR5A, AKIRIN2-AS1, CEP164, OXA1L, CAPN9, COIL
